Organism: Homo sapiens
Source: Harmonizome dataset CMAP Signatures of Differentially Expressed Genes for Small Molecules
Set type: small molecule perturbation
Association: gene-small molecule associations by differential expression of gene following small molecule perturbation
Measurement: gene expression by microarray

Increased expression (99):
- VGF (VGF nerve growth factor inducible)
- APBA2 (amyloid beta precursor protein binding family A member 2)
- CASP1 (caspase 1)
- GPER1 (G protein-coupled estrogen receptor 1)
- FBXO9 (F-box protein 9)
- EPHA1 (EPH receptor A1)
- COL6A1 (collagen type VI alpha 1 chain)
- KCNH2 (potassium voltage-gated channel subfamily H member 2)
- SH3BP2 (SH3 domain binding protein 2)
- POLL (DNA polymerase lambda)
- UNC119 (unc-119 lipid binding chaperone)
- FKBP8 (FKBP prolyl isomerase 8)
- WDR55 (WD repeat domain 55)
- PLCB3 (phospholipase C beta 3)
- AKR1B1 (aldo-keto reductase family 1 member B)
- COL9A3 (collagen type IX alpha 3 chain)
- LRRC14 (leucine rich repeat containing 14)
- GRB7 (growth factor receptor bound protein 7)
- FH (fumarate hydratase)
- KIAA0485
- MARCKS (myristoylated alanine rich protein kinase C substrate)
- PVT1 (Pvt1 oncogene)
- ZNF500 (zinc finger protein 500)
- CACYBP (calcyclin binding protein)
- MRTFA (myocardin related transcription factor A)
- NKX3-2 (NK3 homeobox 2)
- PACS1 (phosphofurin acidic cluster sorting protein 1)
- PMEL (premelanosome protein)
- SOS2 (SOS Ras/Rho guanine nucleotide exchange factor 2)
- BMP1 (bone morphogenetic protein 1)
- PLCG2 (phospholipase C gamma 2)
- TDRD3 (tudor domain containing 3)
- ZFP36L2 (ZFP36 like 2 zinc finger CCCH-type)
- ZFTRAF1 (zinc finger TRAF-type and ring finger containing 1)
- ARID1A (AT-rich interaction domain 1A)
- AGFG2 (ArfGAP with FG repeats 2)
- OSBPL10 (oxysterol binding protein like 10)
- NR4A1 (nuclear receptor subfamily 4 group A member 1)
- NFKBIL1 (NFKB inhibitor like 1)
- RABEP2 (rabaptin, RAB GTPase binding effector protein 2)
- MUC3B (mucin 3B, cell surface associated)
- MYL4 (myosin light chain 4)
- RNF5 (ring finger protein 5)
- TCF3 (transcription factor 3)
- ZNF76 (zinc finger protein 76)
- TTLL3 (tubulin tyrosine ligase like 3)
- BORCS6 (BLOC-1 related complex subunit 6)
- TBC1D17 (TBC1 domain family member 17)
- TBC1D22A (TBC1 domain family member 22A)
- OLFML2A (olfactomedin like 2A)
- PDE4DIP (phosphodiesterase 4D interacting protein)
- ID4 (inhibitor of DNA binding 4)
- PPP2R3A (protein phosphatase 2 regulatory subunit B''alpha)
- IDS (iduronate 2-sulfatase)
- USB1 (U6 snRNA biogenesis phosphodiesterase 1)
- GJA9 (gap junction protein alpha 9)
- BRF1 (BRF1 general transcription factor IIIB subunit)
- TMEM254 (transmembrane protein 254)
- SURF1 (SURF1 cytochrome c oxidase assembly factor)
- PMS2P3 (PMS1 homolog 2, mismatch repair system component pseudogene 3)
- CRYGC (crystallin gamma C)
- PTPN11 (protein tyrosine phosphatase non-receptor type 11)
- LAMC2 (laminin subunit gamma 2)
- CDKN2D (cyclin dependent kinase inhibitor 2D)
- FSCN1 (fascin actin-bundling protein 1)
- REEP1 (receptor accessory protein 1)
- KIAA0040 (KIAA0040)
- ICA1 (islet cell autoantigen 1)
- ORAI2 (ORAI calcium release-activated calcium modulator 2)
- LAMB3 (laminin subunit beta 3)
- GSDMB (gasdermin B)
- HNRNPA3P1 (heterogeneous nuclear ribonucleoprotein A3 pseudogene 1)
- RASAL2 (RAS protein activator like 2)
- FPGT (fucose-1-phosphate guanylyltransferase)
- CTDSPL (CTD small phosphatase like)
- DGCR8 (DGCR8 microprocessor complex subunit)
- IQCE (IQ motif containing E)
- UBOX5 (U-box domain containing 5)
- MDM2 (MDM2 proto-oncogene)
- UCN (urocortin)
- ZCCHC24 (zinc finger CCHC-type containing 24)
- CCT6B (chaperonin containing TCP1 subunit 6B)
- DCAF8 (DDB1 and CUL4 associated factor 8)
- IRF8 (interferon regulatory factor 8)
- SAPCD1 (suppressor APC domain containing 1)
- UTRN (utrophin)
- KLHL25 (kelch like family member 25)
- B9D1 (B9 domain containing 1)
- TONSL (tonsoku like, DNA repair protein)
- SPACA9 (sperm acrosome associated 9)
- SPAM1 (sperm adhesion molecule 1)
- DNAJC8 (DnaJ heat shock protein family (Hsp40) member C8)
- MYB (MYB proto-oncogene, transcription factor)
- GPATCH2L (G-patch domain containing 2 like)
- NFKBIB (NFKB inhibitor beta)
- EFNB3 (ephrin B3)
- CCDC186 (coiled-coil domain containing 186)
- TIMP3 (TIMP metallopeptidase inhibitor 3)
- ZNF277 (zinc finger protein 277)

Decreased expression (95):
LDAF1, WDCP, SKA1, ARRB1, ALOX12P2, ODF2, ATAD5, PAQR6, ANKZF1, TXLNG, NUS1P3, LRCH3, ITGA5, ATF7IP2, ZSCAN26, MAP3K20, PIBF1, UAP1L1, CLK1, BATF, AXIN1, ORAI3, LSM14B, MAPKBP1, B4GALNT1,
BFSP1, TWF2, SHARPIN, RIGI, GDAP1, TTBK2, SH2B3, C11orf68, MAGI1, TPCN1, MON1B, RAB23, PGP, ZDHHC18, ARHGEF26, NFE2L3, LINC00339, LRFN4, TRAIP, VAX2, XYLT2, LRP5L, SRD5A3, SUZ12P1, GID4,
HIRA, GNA13, UNKL, CHML, ATG16L1, PARP12, SLC2A6, CLUHP3, ZNF134, SLC46A3, TAP1, DAPP1, ARHGEF16, ZBTB3, RRAGB, MGC12488, TIMM17B, SPIDR, CLN6, IFT70A, TMEM132A, STAG3, ANKRD40, SLC25A22, TIMM50,
ZNF432, PTPRU, ZC3H12A, SPATA2L, RTL10, MTHFSD, SIK1, SAYSD1, ZNF652, F3, PPT2, FBXL2, MSL2, ARFGAP1, TCTN2, DDHD2, BCL11B, TNS2, FSD1, PES1

Gene set: meclofenoxate-3405
